Organism: Homo sapiens
Source: Harmonizome dataset LINCS L1000 CMAP CRISPR Knockout Consensus Signatures
Set type: gene perturbation
Association: gene-gene associations by differential expression of gene A following perturbation of gene B
Measurement: gene expression by L1000 assay

Increased expression (249):
DIPK1A, MAP7, CXCL14, TYRP1, HSPA2, SLC44A4, SPON1, TOX3, COL3A1, NVL, LXN, XIC, S100A7, CXCL12, STK10, CTSK, SLC1A1, PTGER4, SCGB2A1, BHLHE41, MNAT1, KLK6, COL11A1, PDGFRA, PLXNC1,
OXA1L, TFRC, PRR7, DEGS1, CSTA, GUSBP3, DDX11, CHN2, MARCKS, FCGBP, FGL2, TYR, MYCL, BASP1, EHF, AQP3, RNASE6, NSG1, GAS1, PIR, PDZRN3, PROM1, ESRP1, LUM, GPR137B,
KLK7, MAP2K6, SOSTDC1, TXNDC9, ACP5, MYLIP, EMX2, PMEL, SMPDL3A, RGS1, PSIP1, ITGA4, CALML5, MREG, ZIC1, BBOX1, TUBB2A, PDCD4, NFKBIE, HAT1, THBS1, NOX4, ADAMTS1, S100A8, ASRGL1,
PLEKHB1, MLF1, QPCT, GCA, ZNF652, TNFAIP3, ZFAND1, S100A9, KLK8, DNAJC12, RHOBTB1, LORICRIN, CALML3, RARRES1, CD84, COG7, CYFIP2, TCEAL9, MYB, PHTF2, SQLE, ROBO1, PALLD, LY75, PPM1H,
PRUNE2, PRR5L, ACVR2A, ATXN1, PTPRD, KLF4, ADD3, PCK1, SHTN1, S100A2, SLC39A8, DUSP2, DCT, DCN, IL7, TRAF5, VCAM1, ADAMDEC1, C1QTNF3, UGT2B17, SLC4A4, LGR5, ZEB2, DACH1, SLC25A46,
SCNN1B, LY96, HNMT, BPHL, LGALS2, CD36, CLCA1, MMP12, ATP2C2, EPYC, SGMS1, ABCB1, PRKD1, CTSS, TFEC, COG5, VANGL1, TPD52, GPNMB, TMEM45A, DNASE1L3, XPO7, SPRR1B, MEIS1, AOC1,
MGAT2, PCSK1N, ASB13, PLN, TMEM176A, ACSM3, MUC2, NELL2, SEMA3C, CHST12, CXCL6, SATB2, TSPYL1, CDK5R1, GPM6B, STEAP1, NUAK1, NINJ2, FGFR1, STRN3, SCUBE2, MINPP1, SMARCA2, ITGB7, PYCARD,
ANK2, CRABP2, SLC38A6, SNAI2, OAT, KLK5, VNN1, KHDRBS3, LRRC19, SORT1, BAMBI, ZBTB1, STK26, GJA1, CCNA2, KLF10, CLCA4, DSC1, LIMA1, PLGRKT, SGPP1, WLS, MBL2, DOK5, FMO1,
RARRES2, SCGB1D2, CASD1, WFDC1, EIF3M, ZG16, LOC730101, C11orf21, CD27, HCRTR1, TMEM14B, GCH1, CXCL1, SLC26A2, CDC42EP3, MFHAS1, RCAN1, BMI1, PEX2, PDZK1IP1, FABP7, ANKRD27, TLCD3A, MTX2, BCHE,
CD59, PERP, TMEM14A, MAN1A1, MTERF3, GBA3, OCRL, SPAG1, GPR143, TUBB2B, DRC9, TARBP1, KAT2B, KRT5, IARS2, SEMA5A, PDGFRL, AP1S2, VOPP1, COL4A5, SKAP2, CDHR1, SGCE, FKBP3

Decreased expression (248):
DKK1, SIRT3, KRT18, DNAJA3, TM4SF4, MT1X, SNAP25, RPS4Y1, MYBPC1, CLU, ID1, MGP, GNAS, NPY, H1-0, S100A10, CD9, VWF, MET, EMP1, SERPINA1, KRT7, KRT19, IGFBP5, INHBB,
TIMP1, ASS1, PLAAT3, MX1, FGG, GABRE, COL15A1, LMO3, BLTP2, PGD, HHEX, RBMS1, BMP2, TGM2, GLUL, SLPI, ABCC3, DLK1, CD99, NIBAN1, GRB14, F13A1, CX3CL1, TESC, KDM5D,
GNA11, EIF1AY, G0S2, TBC1D9B, MMP7, APOA1, THBS4, NKX3-1, MT1H, STC2, RELB, TMBIM1, TBL1X, MT1HL1, PLVAP, BST2, TPSAB1, DDR2, IFI44L, HSPG2, TGFBR2, ZW10, FKBP2, FGA, ELOB,
AZGP1, CRIP2, PDE8B, APLP2, C3, SDC4, G6PD, LGALS3BP, NIT1, GPX1, NEFM, A2M, PDGFC, MT1E, MT1G, AKR1C2, EZR, AGR2, ALDH1A3, ORM1, PCDH9, MT2A, TGIF1, APOB, FOXO1,
IGFBP2, CDCA4, POLR2D, ID3, CSRP3, PPP1R1A, ZBTB16, PENK, MBOAT7, PPL, VSNL1, GPRC5A, CP, ETFB, CD55, GPI, ISG15, SERF2, ADRB2, IRS2, GOLM1, AKR1C1, KRT8, SSR4, NDUFA3,
FGB, EEF1A2, EPS8, CNOT4, NUPR1, SCRG1, CKM, IGFBP6, CTSB, FOXD1, MSLN, GPX4, TNFSF10, LAMP1, NELL1, ABLIM3, VTN, RHOB, MMP2, OAS3, TGFB1, MAOB, FRS2, TACC3, RAD23A,
GBA1LP, POLR2L, PLPP1, KCTD5, RETSAT, ADI1, ZNF281, SLC39A14, MAGEB2, CAV2, SLIT2, CYRIA, RRBP1, SLC43A3, TALDO1, DUSP5, SMOX, DBN1, DCBLD2, SPINK1, IL13RA2, JUP, RBPJ, ANO1, MALL,
SULT1A1, SLBP, F5, STOM, COL4A2, SH3TC1, U2AF1, TBX3, CD151, FDX1, CHGB, DUSP4, SERPING1, BCAP31, CAPNS1, USP13, VEGFC, F3, SCD5, YBX3, LBH, HACD1, ELANE, CFD, RBM6,
PTP4A3, MYL2, THSD7A, TNNC1, CNPY3, CAMK2N1, SORBS2, IGFBP4, SMAD3, AREG, PDE2A, PSAP, YAP1, TNFAIP1, IFIT2, ANKRD11, STAT4, ARHGEF6, BCL6, NUDT11, CAV1, CD14, MGRN1, EPHA2, RGS5,
NLRP2, SEC62, TFF2, LY6E, MAEA, PLXND1, CTDSP2, SC5D, STIP1, DIAPH1, PGGHG, SLN, AGPAT2, CSF1R, MEF2C, CD72, MT1M, TIMM8B, GBP2, COL2A1, WDR45, TCN1, IGHMBP2

Gene list: TUBA8
tubulin, alpha 8. This gene encodes a member of the alpha tubulin protein family. Alpha tubulins are one of two core protein families (alpha and beta tubulins) that heterodimerize and assemble to form microtubules. Mutations in this gene are associated with polymicrogyria and optic nerve hypoplasia. Alternate splicing results in multiple transcript variants. [provided by RefSeq, Jul 2010] (NCBI Entrez Gene Database, 51807)
Link: https://ncbi.nlm.nih.gov/gene/51807
